CYRIB
Homo sapiens, CM4AI KOLF21J CRISPRi Gene Perturbation Atlas, Harmonizome

Up-regulated genes (194):
RBP4, KIAA1755, TBC1D28, CD8B2, ALLC, ASS1, ICAM5, ACOX2, ULBP1, ATP12A, DYNC2I1, ARHGDIB, ARHGEF17, NAPA, CFB, AKR1C8, FAM114A2, NCCRP1, SLC10A6, SPDYC, REP15, ZAR1, RAD51AP2, CPA3, REG4,
SPINT3, SHCBP1L, AUP1, GSDMA, CXCR6, PMP2, HAPLN2, VASH2, MRPL51, PSTPIP1, TRPM2, BMP5, HJV, SLC2A9, ZNF613, AMPD1, NUPR1, ZNF208, TAS2R31, DLL4, KCNK15, NLRP6, DUOX2, FABP1, CDKN2C,
ANKRD55, CSRP3, TNFRSF17, TAS2R3, ZC3H12D, AHNAK2, ACE2, DNAAF19, PMIS2, DDX18, TOP2B, DEFB135, GSTA2, STAT1, MPO, FRAT2, GPAT2, FLACC1, FFAR4, MLC1, PTGFR, ANKRD46, PCDHB11, TMEM86A, GARIN1A,
C22orf23, BYSL, TCF21, PTH, SIGLEC7, DNAAF1, RCVRN, LRRC15, PLA2G4E, SLC30A2, ZC3H11B, MROH2A, OR56A4, UTS2B, NPM2, CALHM1, SLC7A9, CFAP107, GOLGA8O, LBX2, ADRB3, TFAP2A, STX11, PLEKHO2, RNF39,
KLF2, FGF19, ARL14EPL, SPATA31G1, LOC124900192, MPIG6B, F5, KRT15, TGM2, MEF2D, CASS4, PANO1, PAX3, NPPB, TCF25, FBXO39, CDHR5, PAX9, CTAG2, WNT10B, NXF1, C2orf66, TBPL2, ESPNL, PCDHGB4,
RHOQ, LHB, CHI3L2, OOSP1, ORM2, DIS3, LRRC63, CNR2, CMPK2, SLC6A13, PATE2, MS4A1, ADH1A, OR6B1, KLHL35, KNG1, ODF1, SLC37A2, LCN10, GIMAP4, C1QTNF9B, NME5, CLPX, LILRB5, LRRC74B,
SLFN14, VPS37A, NYAP2, ADTRP, ANXA13, TMSB10, ASB4, TRHR, ASCL3, SIDT1, TIMM9, ABCC12, MUC6, KCNK3, LANCL3, TUBA3D, OR14A2, ATP13A4, CTSF, SLAMF1, TTC16, LOC124906892, SHISA3, ZC3H11D, LKAAEAR1,
ARFRP1, TREM2, GPD1, ZSWIM5, TM4SF1, AKAP3, NUTM2B, ITGAD, VWC2L, RTP3, IDUA, FGD2, SMPD1, MISP, NOBOX, OAS3, C1orf146, CPLANE1, CXCL13
